# Belumosudil (mesylate)_NCI-H2030

Organism: Homo sapiens
Source: Harmonizome dataset Tahoe Therapeutics Tahoe 100M Perturbation Atlas
Set type: drug perturbation
Association: gene-drug perturbation associations by differential expression of gene following drug perturbation
Measurement: gene expression by RNA-seq

Belumosudil (mesylate) perturbation in NCI-H2030 cell line (Tahoe Therapeutics)

Increased expression (100):
- PLOD2 (procollagen-lysine,2-oxoglutarate 5-dioxygenase 2)
- FNDC3B (fibronectin type III domain containing 3B)
- ARIH1 (ariadne RBR E3 ubiquitin protein ligase 1)
- RPL4 (ribosomal protein L4)
- TRIO (trio Rho guanine nucleotide exchange factor)
- CRIM1 (cysteine rich transmembrane BMP regulator 1)
- MKLN1 (muskelin 1)
- MACF1 (microtubule actin crosslinking factor 1)
- PM20D1 (peptidase M20 domain containing 1)
- GBE1 (1,4-alpha-glucan branching enzyme 1)
- FMNL2 (formin like 2)
- ZFAND3 (zinc finger AN1-type containing 3)
- HIVEP2 (HIVEP zinc finger 2)
- ZSWIM6 (zinc finger SWIM-type containing 6)
- UBC (ubiquitin C)
- WAC (WW domain containing adaptor with coiled-coil)
- NFAT5 (nuclear factor of activated T cells 5)
- PTK2 (protein tyrosine kinase 2)
- RICTOR (RPTOR independent companion of MTOR complex 2)
- PUM2 (pumilio RNA binding family member 2)
- NPM1 (nucleophosmin 1)
- HSP90AB1 (heat shock protein 90 alpha family class B member 1)
- SAMD4A (sterile alpha motif domain containing 4A)
- BIRC6 (baculoviral IAP repeat containing 6)
- AHNAK (AHNAK nucleoprotein)
- MLLT10 (MLLT10 histone lysine methyltransferase DOT1L cofactor)
- KYNU (kynureninase)
- DSCAM (DS cell adhesion molecule)
- SMOC1 (SPARC related modular calcium binding 1)
- RBM39 (RNA binding motif protein 39)
- APP (amyloid beta precursor protein)
- PPP6R3 (protein phosphatase 6 regulatory subunit 3)
- ASH1L (ASH1 like histone lysine methyltransferase)
- DYRK1A (dual specificity tyrosine phosphorylation regulated kinase 1A)
- PUM1 (pumilio RNA binding family member 1)
- VPS13B (vacuolar protein sorting 13 homolog B)
- RNF145 (ring finger protein 145)
- NEDD4L (NEDD4 like E3 ubiquitin protein ligase)
- RAB1A (RAB1A, member RAS oncogene family)
- SDC4 (syndecan 4)
- UBR5 (ubiquitin protein ligase E3 component n-recognin 5)
- PITPNC1 (phosphatidylinositol transfer protein cytoplasmic 1)
- ELL2 (elongation factor for RNA polymerase II 2)
- RUNX1 (RUNX family transcription factor 1)
- TPD52 (tumor protein D52)
- NOP58 (NOP58 ribonucleoprotein)
- HNRNPC (heterogeneous nuclear ribonucleoprotein C)
- SOD2 (superoxide dismutase 2)
- CYTH1 (cytohesin 1)
- KDM3A (lysine demethylase 3A)
- NEK7 (NIMA related kinase 7)
- PTPRJ (protein tyrosine phosphatase receptor type J)
- SLMAP (sarcolemma associated protein)
- SIK3 (SIK family kinase 3)
- BHLHE40 (basic helix-loop-helix family member e40)
- NIPBL (NIPBL cohesin loading factor)
- RLF (RLF zinc finger)
- MGAT5 (alpha-1,6-mannosylglycoprotein 6-beta-N-acetylglucosaminyltransferase)
- AKAP13 (A-kinase anchoring protein 13)
- PHF3 (PHD finger protein 3)
- EPG5 (ectopic P-granules 5 autophagy tethering factor)
- FAM107B (family with sequence similarity 107 member B)
- HELZ (helicase with zinc finger)
- KIF13A (kinesin family member 13A)
- CDC73 (cell division cycle 73)
- TRA2A (transformer 2 alpha homolog)
- TOP1 (DNA topoisomerase I)
- SVIL (supervillin)
- COPA (coat protein complex I subunit alpha)
- PARD3 (par-3 family cell polarity regulator)
- YTHDC1 (YTH N6-methyladenosine RNA binding protein C1)
- LPP (LIM domain containing preferred translocation partner in lipoma)
- TBC1D8 (TBC1 domain family member 8)
- ANO6 (anoctamin 6)
- RSRC2 (arginine and serine rich coiled-coil 2)
- MYOF (myoferlin)
- NCKAP1 (NCK associated protein 1)
- IFRD1 (interferon related developmental regulator 1)
- ARID4B (AT-rich interaction domain 4B)
- ARID1B (AT-rich interaction domain 1B)
- MT1X (metallothionein 1X)
- ABL2 (ABL proto-oncogene 2, non-receptor tyrosine kinase)
- MED13 (mediator complex subunit 13)
- RYK (receptor like tyrosine kinase)
- CNOT1 (CCR4-NOT transcription complex subunit 1)
- PTPRM (protein tyrosine phosphatase receptor type M)
- JMJD1C (jumonji domain containing 1C)
- FOSB (FosB proto-oncogene, AP-1 transcription factor subunit)
- TBL1XR1 (TBL1X/Y related 1)
- EXOC6B (exocyst complex component 6B)
- CHD1 (chromodomain helicase DNA binding protein 1)
- SIPA1L1 (signal induced proliferation associated 1 like 1)
- ERBIN (erbb2 interacting protein)
- NUP153 (nucleoporin 153)
- ANKHD1 (ankyrin repeat and KH domain containing 1)
- PPP2R2A (protein phosphatase 2 regulatory subunit Balpha)
- FBXL20 (F-box and leucine rich repeat protein 20)
- ZNF292 (zinc finger protein 292)
- PAPOLA (poly(A) polymerase alpha)
- RBM6 (RNA binding motif protein 6)

Decreased expression (100):
TMSB10, MT2A, VIM, GAPDH, IGF2, FTL, HSP90AA1, GRAMD1B, ACTG1, TXNRD1, EGR1, TPM4, POTEF, RPL35A, RPS21, RPLP1, THSD4, S100A6, RPL23, PTMA, RPS29, EIF1, HMGA1, TFPI2, TPT1,
NQO1, MCL1, PFN1, RPS19, RPL37A, RPL36, TM4SF1, PKM, LDHA, RPL19, PABPC1, TOP2A, RPL31, S100A11, SLC38A2, P4HB, IGFBP4, YWHAB, RPS23, NUCKS1, RPL7, RPL11, RPL9, ARPC2, COX4I1,
TPI1, COXFA4L3, CMIP, MAP1B, CXCL8, KPNB1, RPS27A, RPS25, RPS12, SERF2, CALM1, EEF2, PRDX1, MYL12A, IL6, LGALS1, TAGLN2, PSMA7, ACTR2, PYGL, RPL37, RPS14, RPS17, RPLP2, STC2,
LOC112694756, RAD51B, BICC1, ATP5F1E, RPS3, ATP5F1B, FTH1, RPS24, MYL12B, RPS15, ACTN1, RPS11, DEK, RAN, CBX3, RPL8, CENPF, TUBB, RACK1, CALM2, EIF2S2, RPL36A, NNMT, SRGN, PFDN2
